Gene list: CRCGN015_MCF10A.WT.HP_24H:G01
Species: Homo sapiens
Database: Harmonizome dataset Carcinogenome Chemical Perturbation Carcinogenicity Signatures
Description: nifedipine 100.97 um perturbation at 24 h in MCF10A.WT.HP (Carcinogenome)
Set type: small molecule perturbation
Association: gene-small molecule perturbation associations by differential expression of gene following small molecule perturbation
Measurement: gene expression by L1000 assay

Increased expression (137):
ALAS1, AGR2, PYCR1, POLD4, CCDC92, SNAP25, CCP110, HOXA5, AARS1, NUCB2, FHL2, GARS1, ASNS, PRAF2, AGL, BACE2, WIF1, KLHDC2, PHGDH, SKIC2, MTHFD2, SLC1A4, GLRX, PCK2, XPOT,
CBY1, STX4, LRP10, LOXL1, TBX2, TRIOBP, ABHD14A, PLCB4, SYNGAP1, PFDN2, SERPINE1, EHD3, GFPT1, CRELD2, SH3YL1, TCN1, EDEM1, TIMM17B, NEFL, WIPI1, UBE2L6, TRIB3, CHGB, NRIP1, PNKP,
PRKX, LPGAT1, COPG1, CNPY3, IFT27, DUSP6, CUX1, TMEM94, NIT1, JMJD1C, PAPSS1, CCS, ZMAT5, GSTZ1, CSNK1E, FGFR4, TMEM53, RUNDC3A, CNKSR3, GOLGB1, RGS7, INSL4, MYC, PACSIN3, SYT1,
UCP2, CD55, CASP2, HOXC5, LHPP, TFF1, SPATA20, LILRA6, CREB3L2, IFFO1, ZC2HC1A, KDELR3, SLC12A8, EIF4G3, NEFM, MVP, CDK5RAP3, CORO1A, CCT6B, CHRNB2, PCSK1, P3H3, TRAPPC12, PIAS3, LOC114841035,
YIPF3, NARS1, ALDH1L1, NAP1L3, DUSP10, SNF8, WDTC1, PKN1, TSGA10, COG4, CKAP4, ATG16L1, TLR4, INA, DUSP4, HDLBP, TYK2, PDK4, PITPNM1, RCN1, DZIP3, ORAI2, CUL7, APOLD1, HDAC4,
NFASC, NALF1, NAIP, PDE1A, KCNJ2, BBLN, LONP2, TXNL4B, CLCN4, NRDC, SEC22B, STUB1

Decreased expression (224):
DCK, PLK1, UBE2C, TSPAN4, KIF14, PSRC1, MSMO1, DNAJA3, CCNB2, HMGCR, STMN1, CDK1, HAT1, ASPM, ITGAE, ADRB2, ATF5, KIF20A, CDCA8, CCNF, CCNA2, KIF4A, PUF60, AURKA, TTK,
DHRS7, CENPA, SMNDC1, COG2, YKT6, HMGCS1, UBIAD1, TPX2, C1QBP, INSIG1, HJURP, NSDHL, CDCA3, CCNB1, LBR, DEPDC1, IVL, BIRC5, TROAP, PAM16, SCD, FABP5, ZNF263, VANGL1, ASDURF,
MIS12, PBK, PI3, LGALSL, GTF3C3, RNF167, DLGAP5, HMMR, CBR3, HMOX2, MVD, POLR3K, IDI1, CASP8AP2, POLA2, S100A8, SH3D19, KIF18B, USP39, MAD2L1, CIAPIN1, MCM3, NEK2, ANAPC1, ARL6IP1,
CDC20, BORA, SPC25, CKS2, SPDL1, OIP5, KRT10, MCM10, NCAPH, NUSAP1, KIF23, FBXO5, HOXB13, RPP40, GEMIN2, CCKBR, CDKN2B, URM1, GPR65, FIRRM, PRC1, ANGPTL7, LORICRIN, LOC128966597, BARD1,
RABIF, H1-10, BCL7B, GINS1, TSR2, TMX2, KIF2C, FASTKD5, KRT1, RAB5IF, NDC1, FOXM1, FASTKD1, SPPL2A, NOL9, CLDN4, NDUFB3, URB2, MOCS2, WDCP, MMADHC, GTF2E1, UQCRFS1, NCAPG2, POLR2B,
S100B, HSPA8, FAIM, TMEM9B, MKI67, GPD2, VPS28, ERCC6L, CDKN2C, PALB2, POLE3, GLRX5, SUV39H1, HSD3B1, NAP1L4, TMEM33, XPA, NSD2, LOC112694756, ZNF7, GDF15, MTCH2, LYSET, EPPK1, ATP6V0C,
CALML5, ALKBH1, GTF2A2, MOB4, POLR2D, SPRR1B, QRICH1, NSUN3, TMEM11, ATG5, DBF4, SPRR1A, SRSF2, DSN1, LSM3, TRIP10, MED7, DNASE1L3, RACGAP1, POLR2L, CDKN3, CYCS, PSTPIP2, RAB27B, ZMYM1,
NCAPD3, IKBKG, NELFCD, CENPF, HEXIM1, FLG, PSMA1, SORBS3, TXNDC9, DSG1, FDFT1, SNX6, TMPO, EXOSC8, CCNC, RRS1, PPP1R8, CKAP2, LDHA, ZDHHC6, EXO1, ADI1, ERAL1, CD34, STIL,
MAIP1, LOC124906748, SOAT2, LIPT1, LMO1, NEIL3, TMSB15B, TMA7, MCM6, NDUFAF4, ATP5MC3, CHORDC1, HINFP, AURKB, TOMM6, CYP51A1, RASGRP1, HEATR1, CCN5, GABARAPL2, CDKN1B, WTAP, DTYMK, TIMM10B
